Gene set: CPC006 MDST8 6H-mln2238-10.0
Species: Homo sapiens
Database: Enrichr library LINCS L1000 Chem Pert
Set type: genes differentially expressed after treatment with a drug or compound
Resource: https://clue.io/

Up-regulated or higher (104):
ZNF586, PKP3, CDHR1, ATP2C1, BTD, PTK2B, DCAF10, CEP97, BTF3P11, CRCP, CROCC, CASP6, AMT, ASCC1, STXBP2, PKLR, UBE3B, KRT31, ARID5A, FAM30A, ATG9A, CYTH1, C2CD5, EPOR, SMC3,
GDI2, RFPL2, KCNK10, COPS7A, RBM15B, NOS3, CCL25, DNAH9, AMZ2, HAX1, DYNC2LI1, ADORA1, C11ORF48, DICER1, LOXL1, DTL, FAIM, RITA1, PPP1R9A, ERLIN1, CRB1, BSPRY, DUSP10, HBB, COPZ2,
CYB561, HAB1, ANP32A, COQ8A, PMAIP1, MROH9, TRAPPC11, MIF, COX16, PHGDH, TMEM258, FNBP1, OLFML2B, MNAT1, COL8A2, C5, GAPDH, CDADC1, GRID2, CORO1A, GYS1, AURKA, NREP, CBLL1, PTMA,
BEX4, DCTD, IGHM, APEH, CHIT1, HSP90B1, CTRB2, CREB3L1, CYP2W1, TRIM13, SNCA, SLC27A3, AKR1C1, ALDOB, MAIP1, JMJD7, LGMN, AK2, ASPN, VWA7, MAP4K5, ANKRD10, ADH5, MVB12B, MPC2,
ASRGL1, NSMCE4A, HSPH1, DRD2

Down-regulated or lower (82):
- ABCA6 (ATP binding cassette subfamily A member 6)
- ACAA2 (acetyl-CoA acyltransferase 2)
- ADAR (adenosine deaminase RNA specific)
- AGXT (alanine--glyoxylate aminotransferase)
- AHCYL2 (adenosylhomocysteinase like 2)
- ALAS1 (5'-aminolevulinate synthase 1)
- ALG12 (ALG12 alpha-1,6-mannosyltransferase)
- ANKRD2 (ankyrin repeat domain 2)
- ANO10 (anoctamin 10)
- ARRB2 (arrestin beta 2)
- ASAP3 (ArfGAP with SH3 domain, ankyrin repeat and PH domain 3)
- ASGR1 (asialoglycoprotein receptor 1)
- ATF1 (activating transcription factor 1)
- ATP2B1 (ATPase plasma membrane Ca2+ transporting 1)
- ATP8B4 (ATPase phospholipid transporting 8B4 (putative))
- AUP1 (AUP1 lipid droplet regulating VLDL assembly factor)
- BABAM2 (BRISC and BRCA1 A complex member 2)
- BCLAF1 (BCL2 associated transcription factor 1)
- BHLHE40 (basic helix-loop-helix family member e40)
- BTN2A2 (butyrophilin subfamily 2 member A2)
- CCDC33 (coiled-coil domain containing 33)
- CCDC40 (coiled-coil domain 40 molecular ruler complex subunit)
- CCNB1 (cyclin B1)
- CD7 (CD7 molecule)
- CDC16 (cell division cycle 16)
- CELF2 (CUGBP Elav-like family member 2)
- CEP164 (centrosomal protein 164)
- CHD7 (chromodomain helicase DNA binding protein 7)
- CHRNA4 (cholinergic receptor nicotinic alpha 4 subunit)
- CHRNG (cholinergic receptor nicotinic gamma subunit)
- CLINT1 (clathrin interactor 1)
- CNOT4 (CCR4-NOT transcription complex subunit 4)
- COA3 (cytochrome c oxidase assembly factor 3)
- COPS3 (COP9 signalosome subunit 3)
- COPZ1 (coat protein complex I subunit zeta 1)
- CTAG2 (cancer/testis antigen 2)
- CTNNAL1 (catenin alpha like 1)
- CTRL (chymotrypsin like)
- DCAF8 (DDB1 and CUL4 associated factor 8)
- DENND3 (DENN domain containing 3)
- EBLN2 (endogenous Bornavirus like nucleoprotein 2)
- ELAC1 (elaC ribonuclease Z 1)
- FAU (FAU ubiquitin like and ribosomal protein S30 fusion)
- FTSJ1 (FtsJ RNA 2'-O-methyltransferase 1)
- GNA11 (G protein subunit alpha 11)
- GP2 (glycoprotein 2)
- H2AC4 (H2A clustered histone 4)
- H2BC8 (H2B clustered histone 8)
- H4C4 (H4 clustered histone 4)
- HNRNPH3 (heterogeneous nuclear ribonucleoprotein H3)
- HTR3A (5-hydroxytryptamine receptor 3A)
- IGF1R (insulin like growth factor 1 receptor)
- IL13RA1 (interleukin 13 receptor subunit alpha 1)
- ITFG2 (integrin alpha FG-GAP repeat containing 2)
- ITIH4 (inter-alpha-trypsin inhibitor heavy chain 4)
- KAZALD1 (Kazal type serine peptidase inhibitor domain 1)
- KBTBD11 (kelch repeat and BTB domain containing 11)
- KLHDC8A (kelch domain containing 8A)
- KRT10 (keratin 10)
- LINC01565 (long independently transcribed non-coding RNA 1565)
- NALF2 (NALCN channel auxiliary factor 2)
- NCK2 (NCK adaptor protein 2)
- NOSIP (nitric oxide synthase interacting protein)
- NR3C1 (nuclear receptor subfamily 3 group C member 1)
- NR3C2 (nuclear receptor subfamily 3 group C member 2)
- NUP188 (nucleoporin 188)
- PDE4DIP (phosphodiesterase 4D interacting protein)
- PGM1 (phosphoglucomutase 1)
- PIGB (phosphatidylinositol glycan anchor biosynthesis class B)
- POP4 (POP4 ribonuclease P/MRP subunit)
- PRPF18 (pre-mRNA processing factor 18)
- PTGS2 (prostaglandin-endoperoxide synthase 2)
- PTPN21 (protein tyrosine phosphatase non-receptor type 21)
- RUVBL1 (RuvB like AAA ATPase 1)
- SMNDC1 (survival motor neuron domain containing 1)
- TUBB6 (tubulin beta 6 class V)
- XK (X-linked Kx blood group antigen, Kell and VPS13A binding protein)
- ZNF783 (zinc finger protein 783)
- ZNF79 (zinc finger protein 79)
- ZNF839 (zinc finger protein 839)
- ZNHIT2 (zinc finger HIT-type containing 2)
- ZNHIT6 (zinc finger HIT-type containing 6)
